Organism: Homo sapiens
Source: Enrichr library Old CMAP
Set type: genes differentially expressed after treatment with a drug or compound
Resource: http://www.broadinstitute.org/cmap/

Up-regulated or higher (100):
- ABAT (4-aminobutyrate aminotransferase)
- AP3S2 (adaptor related protein complex 3 subunit sigma 2)
- AP5Z1 (adaptor related protein complex 5 subunit zeta 1)
- ARL4C (ARF like GTPase 4C)
- ASGR2 (asialoglycoprotein receptor 2)
- ATG10 (autophagy related 10)
- ATOSB (atos homolog B)
- BAHCC1 (BAH domain and coiled-coil containing 1)
- BNIP1 (BCL2 interacting protein 1)
- BRAF (B-Raf proto-oncogene, serine/threonine kinase)
- C11orf21 (chromosome 11 open reading frame 21)
- CFP (complement factor properdin)
- COL4A2 (collagen type IV alpha 2 chain)
- CYP3A4 (cytochrome P450 family 3 subfamily A member 4)
- DBNDD1 (dysbindin domain containing 1)
- DHODH (dihydroorotate dehydrogenase (quinone))
- DNAJB9 (DnaJ heat shock protein family (Hsp40) member B9)
- DYRK2 (dual specificity tyrosine phosphorylation regulated kinase 2)
- F12 (coagulation factor XII)
- FANCF (FA complementation group F)
- FBXL6 (F-box and leucine rich repeat protein 6)
- FICD (FIC domain protein adenylyltransferase)
- FUZ (fuzzy planar cell polarity protein)
- GALE (UDP-galactose-4-epimerase)
- GJA4 (gap junction protein alpha 4)
- GNB1L (G protein subunit beta 1 like)
- GPATCH3 (G-patch domain containing 3)
- GSK3A (glycogen synthase kinase 3 alpha)
- HEMK1 (HemK methyltransferase 1, mitochondrial release factors N(5)-glutamine)
- HMOX2 (heme oxygenase 2)
- HYOU1 (hypoxia up-regulated 1)
- ICOSLG (inducible T cell costimulator ligand)
- IL11 (interleukin 11)
- IL1B (interleukin 1 beta)
- INO80B (INO80 complex subunit B)
- JAK2 (Janus kinase 2)
- KAT6B (lysine acetyltransferase 6B)
- KCNMB1 (potassium calcium-activated channel subfamily M regulatory beta subunit 1)
- KLF5 (KLF transcription factor 5)
- LDB1 (LIM domain binding 1)
- LILRB3 (leukocyte immunoglobulin like receptor B3)
- LINS1 (lines homolog 1)
- LLGL2 (LLGL scribble cell polarity complex component 2)
- LZTS3 (leucine zipper tumor suppressor family member 3)
- MAFB (MAF bZIP transcription factor B)
- MAGED2 (MAGE family member D2)
- MAP2K7 (mitogen-activated protein kinase kinase 7)
- MED25 (mediator complex subunit 25)
- MEGF8 (multiple EGF like domains 8)
- MPP2 (MAGUK p55 scaffold protein 2)
- MVD (mevalonate diphosphate decarboxylase)
- MYDGF (myeloid derived growth factor)
- NCS1 (neuronal calcium sensor 1)
- NSUN3 (NOP2/Sun RNA methyltransferase 3)
- OTUD4 (OTU deubiquitinase 4)
- PARP3 (poly(ADP-ribose) polymerase family member 3)
- PCSK6 (proprotein convertase subtilisin/kexin type 6)
- PCYT2 (phosphate cytidylyltransferase 2, ethanolamine)
- PDIA4 (protein disulfide isomerase family A member 4)
- PDLIM7 (PDZ and LIM domain 7)
- PDP1 (pyruvate dehydrogenase phosphatase catalytic subunit 1)
- PGM3 (phosphoglucomutase 3)
- PIN1 (peptidylprolyl cis/trans isomerase, NIMA-interacting 1)
- PLXNA1 (plexin A1)
- PMM2 (phosphomannomutase 2)
- PMS2P2 (PMS1 homolog 2, mismatch repair system component pseudogene 2)
- PPIB (peptidylprolyl isomerase B)
- PPIL2 (peptidylprolyl isomerase like 2)
- PUS1 (pseudouridine synthase 1)
- RAB3A (RAB3A, member RAS oncogene family)
- RASGRP2 (RAS guanyl releasing protein 2)
- REEP1 (receptor accessory protein 1)
- RTL8A (retrotransposon Gag like 8A)
- SBF1 (SET binding factor 1)
- SCAPER (S-phase cyclin A associated protein in the ER)
- SEC24D (SEC24 homolog D, COPII component)
- SEC61A1 (SEC61 translocon subunit alpha 1)
- SEC61B (SEC61 translocon subunit beta)
- SERPINB2 (serpin family B member 2)
- SH3BP2 (SH3 domain binding protein 2)
- SIL1 (SIL1 nucleotide exchange factor)
- SLC8B1 (solute carrier family 8 member B1)
- SOCS1 (suppressor of cytokine signaling 1)
- SRPRA (SRP receptor subunit alpha)
- STS (steroid sulfatase)
- SYNGR1 (synaptogyrin 1)
- TCTN1 (tectonic family member 1)
- TDRD3 (tudor domain containing 3)
- TRAF1 (TNF receptor associated factor 1)
- TWNK (twinkle mtDNA helicase)
- TXNDC15 (thioredoxin domain containing 15)
- UCN (urocortin)
- URB1 (URB1 ribosome biogenesis factor)
- VAMP5 (vesicle associated membrane protein 5)
- VNN2 (vanin 2)
- WIPI1 (WD repeat domain, phosphoinositide interacting 1)
- ZNF215 (zinc finger protein 215)
- ZNF606 (zinc finger protein 606)
- ZNF75D (zinc finger protein 75D)
- ZNF839 (zinc finger protein 839)

Down-regulated or lower (100):
- SLC25A22 (solute carrier family 25 member 22)
- MITF (melanocyte inducing transcription factor)
- SLC67A1 (solute carrier family 67 member 1)
- TOLLIP (toll interacting protein)
- CD14 (CD14 molecule)
- CA5BP1 (carbonic anhydrase 5B pseudogene 1)
- CEP295 (centrosomal protein 295)
- IL24 (interleukin 24)
- PTPN6 (protein tyrosine phosphatase non-receptor type 6)
- NR4A2 (nuclear receptor subfamily 4 group A member 2)
- ACVR1 (activin A receptor type 1)
- VSIG4 (V-set and immunoglobulin domain containing 4)
- ATP6V0E2 (ATPase H+ transporting V0 subunit e2)
- PANX1 (pannexin 1)
- PLA2G15 (phospholipase A2 group XV)
- GATC (glutamyl-tRNA amidotransferase subunit C)
- SGK1 (serum/glucocorticoid regulated kinase 1)
- LINC00339 (long independently transcribed non-coding RNA 339)
- MINDY1 (MINDY lysine 48 deubiquitinase 1)
- LAMP5 (lysosome associated membrane protein 5)
- ENPP2 (ectonucleotide pyrophosphatase/phosphodiesterase 2)
- RPAP1 (RNA polymerase II associated protein 1)
- C3AR1 (complement C3a receptor 1)
- RHOH (ras homolog family member H)
- CCL20 (C-C motif chemokine ligand 20)
- FILIP1L (filamin A interacting protein 1 like)
- ANKFY1 (ankyrin repeat and FYVE domain containing 1)
- SLC16A10 (solute carrier family 16 member 10)
- COL15A1 (collagen type XV alpha 1 chain)
- LAX1 (lymphocyte transmembrane adaptor 1)
- CLEC7A (C-type lectin domain containing 7A)
- MTERF4 (mitochondrial transcription termination factor 4)
- SRD5A3 (steroid 5 alpha-reductase 3)
- EPS8 (EGFR pathway substrate 8, signaling adaptor)
- SASH1 (SAM and SH3 domain containing 1)
- ZNF629 (zinc finger protein 629)
- APOBEC3C (apolipoprotein B mRNA editing enzyme catalytic subunit 3C)
- TRAF6 (TNF receptor associated factor 6)
- LIN7A (lin-7 cell polarity scaffold A)
- NHERF1 (NHERF family PDZ scaffold protein 1)
- ACO1 (aconitase 1)
- ASAP1-IT1 (ASAP1 intronic transcript 1)
- APOBEC3B (apolipoprotein B mRNA editing enzyme catalytic subunit 3B)
- CYP20A1 (cytochrome P450 family 20 subfamily A member 1)
- DAAM1 (dishevelled associated activator of morphogenesis 1)
- CALHM2 (calcium homeostasis modulator family member 2)
- INPP4B (inositol polyphosphate-4-phosphatase type II B)
- TRIM26 (tripartite motif containing 26)
- SIDT1 (SID1 transmembrane family member 1)
- EPHX1 (epoxide hydrolase 1)
- BATF (basic leucine zipper ATF-like transcription factor)
- SAMD9 (sterile alpha motif domain containing 9)
- NDUFAF7 (NADH:ubiquinone oxidoreductase complex assembly factor 7)
- TET3 (tet methylcytosine dioxygenase 3)
- RETN (resistin)
- ARID5A (AT-rich interaction domain 5A)
- NT5E (5'-nucleotidase ecto)
- PDXDC1 (pyridoxal dependent decarboxylase domain containing 1)
- CCS (copper chaperone for superoxide dismutase)
- SYNJ2BP (synaptojanin 2 binding protein)
- ZBTB3 (zinc finger and BTB domain containing 3)
- BHLHE41 (basic helix-loop-helix family member e41)
- IER3 (immediate early response 3)
- TWIST1 (twist family bHLH transcription factor 1)
- FES (FES proto-oncogene, tyrosine kinase)
- TCTN2 (tectonic family member 2)
- POGLUT2 (protein O-glucosyltransferase 2)
- SERPINE2 (serpin family E member 2)
- WNT10B (Wnt family member 10B)
- DDX54 (DEAD-box helicase 54)
- SCD5 (stearoyl-CoA desaturase 5)
- BOLA1 (bolA family member 1)
- HLA-J (major histocompatibility complex, class I, J (pseudogene))
- ANTKMT (adenine nucleotide translocase lysine methyltransferase)
- MRPL44 (mitochondrial ribosomal protein L44)
- CCNA1 (cyclin A1)
- RGS2 (regulator of G protein signaling 2)
- CCL4 (C-C motif chemokine ligand 4)
- DKK2 (dickkopf Wnt signaling pathway inhibitor 2)
- PLEKHA5 (pleckstrin homology domain containing A5)
- TNFRSF12A (TNF receptor superfamily member 12A)
- DUSP4 (dual specificity phosphatase 4)
- HOPX (HOP homeobox)
- NEAT1 (nuclear paraspeckle assembly transcript 1)
- F3 (coagulation factor III, tissue factor)
- CCL2 (C-C motif chemokine ligand 2)
- LTB (lymphotoxin beta)
- INF2 (inverted formin 2)
- GBP2 (guanylate binding protein 2)
- CHST2 (carbohydrate sulfotransferase 2)
- WWC3 (WWC family member 3)
- TPBG (trophoblast glycoprotein)
- ZFYVE21 (zinc finger FYVE-type containing 21)
- SPP1 (secreted phosphoprotein 1)
- KIF13B (kinesin family member 13B)
- SIPA1 (signal-induced proliferation-associated 1)
- PITPNM1 (phosphatidylinositol transfer protein membrane associated 1)
- EGR3 (early growth response 3)
- LIG4 (DNA ligase 4)
- SLC29A3 (solute carrier family 29 member 3)

Gene set: ciclosporin-1331
